Flumatinib (mesylate)_SW1417
Homo sapiens, Harmonizome dataset Tahoe Therapeutics Tahoe 100M Perturbation Atlas

Flumatinib (mesylate) perturbation in SW1417 cell line (Tahoe Therapeutics)

Set type: drug perturbation
Association: gene-drug perturbation associations by differential expression of gene following drug perturbation
Measurement: gene expression by RNA-seq

Increased expression (100):
PTMA, HSP90B1, PPP1R15A, KMT2E, FTL, HSP90AB1, NCKAP1, HSPA5, LUC7L3, TFG, SET, RPS12, MYH9, ELF3, TRA2A, MATR3, KMT2C, ERO1A, RPS3, GOLGA4, NAMPT, ZNF292, RBM25, YWHAZ, MIER1,
RNF145, RPL18, NPM1, TSC22D2, RPL37A, RAD21, RPS2, CST3, HOXB6, KTN1, FXR1, HYOU1, UBA6, TMF1, SPAG9, RPS19, BHLHE40, DNAJC3, UGCG, RPL23, SF3B1, RAD23B, CALR, ARGLU1, LRRFIP2,
FHIP1A, RPL36, NUP58, USP3, RPS17, ADAM17, NPTN, EEF2, SEMA3B, HMGB2, RNF114, NAP1L1, FNBP1L, HNRNPH1, SEPTIN7, BTAF1, MED13L, SREK1, GPRC5A, DDIT4, TM9SF2, RPL13A, PNISR, TOP2B, UBE2C,
NFE2L1, PDIA3, MLEC, KIF5B, EPS8, KDELR1, ORC4, SRRM2, CAPZA2, SPCS2, RAB18, SPOPL, SRRM1, SECISBP2L, PRRC1, STRN3, IWS1, KDM6A, KDM3A, FMR1, ITGB1, PATL1, SKAP2, OGA, SRP54

Decreased expression (100):
- MAML2 (mastermind like transcriptional coactivator 2)
- GAPDH (glyceraldehyde-3-phosphate dehydrogenase)
- BCL2L1 (BCL2 like 1)
- IMMP2L (inner mitochondrial membrane peptidase subunit 2)
- ZBTB20 (zinc finger and BTB domain containing 20)
- EHBP1 (EH domain binding protein 1)
- PTPRN2 (protein tyrosine phosphatase receptor type N2)
- ROCK2 (Rho associated coiled-coil containing protein kinase 2)
- ZMYND8 (zinc finger MYND-type containing 8)
- AGAP1 (ArfGAP with GTPase domain, ankyrin repeat and PH domain 1)
- MACC1 (MET transcriptional regulator MACC1)
- SDK1 (sidekick cell adhesion molecule 1)
- PATJ (PATJ crumbs cell polarity complex component)
- NCEH1 (neutral cholesterol ester hydrolase 1)
- CDC42BPA (CDC42 binding protein kinase alpha)
- PARP14 (poly(ADP-ribose) polymerase family member 14)
- TPT1 (tumor protein, translationally-controlled 1)
- STAT1 (signal transducer and activator of transcription 1)
- RPS21 (ribosomal protein S21)
- DLG1 (discs large MAGUK scaffold protein 1)
- SLC12A2 (solute carrier family 12 member 2)
- SLC20A2 (solute carrier family 20 member 2)
- CADPS (calcium dependent secretion activator)
- PLSCR1 (phospholipid scramblase 1)
- NEBL (nebulette)
- EXOC4 (exocyst complex component 4)
- RALY (RALY heterogeneous nuclear ribonucleoprotein)
- ZNFX1 (zinc finger NFX1-type containing 1)
- AHNAK (AHNAK nucleoprotein)
- MX2 (MX dynamin like GTPase 2)
- CTNNA2 (catenin alpha 2)
- KRT8 (keratin 8)
- CEMIP (cell migration inducing hyaluronidase 1)
- CUX1 (cut like homeobox 1)
- NKD1 (NKD inhibitor of Wnt signaling pathway 1)
- FTH1 (ferritin heavy chain 1)
- PMEPA1 (prostate transmembrane protein, androgen induced 1)
- RPS6 (ribosomal protein S6)
- FNDC3B (fibronectin type III domain containing 3B)
- GMDS (GDP-mannose 4,6-dehydratase)
- ANKHD1 (ankyrin repeat and KH domain containing 1)
- EGR1 (early growth response 1)
- ADNP (activity dependent neuroprotector homeobox)
- CCND1 (cyclin D1)
- OXSR1 (oxidative stress responsive kinase 1)
- PTPRK (protein tyrosine phosphatase receptor type K)
- ETV6 (ETS variant transcription factor 6)
- RAB7A (RAB7A, member RAS oncogene family)
- SMURF2 (SMAD specific E3 ubiquitin protein ligase 2)
- ANK3 (ankyrin 3)
- EPB41L1 (erythrocyte membrane protein band 4.1 like 1)
- ZBTB38 (zinc finger and BTB domain containing 38)
- CD55 (CD55 molecule (Cromer blood group))
- USP34 (ubiquitin specific peptidase 34)
- MYO1E (myosin IE)
- ARFGEF2 (ARF guanine nucleotide exchange factor 2)
- NFIA (nuclear factor I A)
- CD2AP (CD2 associated protein)
- EZR (ezrin)
- CPEB4 (cytoplasmic polyadenylation element binding protein 4)
- PKP4 (plakophilin 4)
- IARS1 (isoleucyl-tRNA synthetase 1)
- STAU1 (staufen double-stranded RNA binding protein 1)
- RUNX1 (RUNX family transcription factor 1)
- TMEM123 (transmembrane protein 123)
- PARD3B (par-3 family cell polarity regulator beta)
- LOC112694756 (uncharaterized LOC112694756)
- PCLO (piccolo presynaptic cytomatrix protein)
- EIF2AK2 (eukaryotic translation initiation factor 2 alpha kinase 2)
- OSBPL10 (oxysterol binding protein like 10)
- RIGI (RNA sensor RIG-I)
- TPM4 (tropomyosin 4)
- NRP1 (neuropilin 1)
- CTDSPL (CTD small phosphatase like)
- CTNNA1 (catenin alpha 1)
- PABPC1 (poly(A) binding protein cytoplasmic 1)
- PCSK5 (proprotein convertase subtilisin/kexin type 5)
- DIAPH2 (diaphanous related formin 2)
- RAD51B (RAD51 paralog B)
- SOX4 (SRY-box transcription factor 4)
- SAMD4A (sterile alpha motif domain containing 4A)
- HSPA9 (heat shock protein family A (Hsp70) member 9)
- ZNRF3 (zinc and ring finger 3)
- CALM2 (calmodulin 2)
- ASAP1 (ArfGAP with SH3 domain, ankyrin repeat and PH domain 1)
- RNF213 (ring finger protein 213)
- SVIL (supervillin)
- PHF14 (PHD finger protein 14)
- SHANK2 (SH3 and multiple ankyrin repeat domains 2)
- PRRC2B (proline rich coiled-coil 2B)
- SP100 (SP100 nuclear body protein)
- SNTB1 (syntrophin beta 1)
- FAT1 (FAT atypical cadherin 1)
- HELZ2 (helicase with zinc finger 2)
- SYNE2 (spectrin repeat containing nuclear envelope protein 2)
- PERP (p53 apoptosis effector related to PMP22)
- FMN1 (formin 1)
- FUS (FUS DNA/RNA binding protein)
- IFRD1 (interferon related developmental regulator 1)
- GCC2 (GRIP and coiled-coil domain containing 2)
